# BAY-598

Organism: Homo sapiens
Source: Harmonizome dataset LINCS L1000 CMAP Chemical Perturbation Consensus Signatures
Set type: small molecule perturbation
Association: gene-small molecule associations by differential expression of gene following small molecule perturbation
Measurement: gene expression by L1000 assay

Increased expression (3):
TEX10, CSNK1A1, RRAS2

Decreased expression (8):
- CDCA4 (cell division cycle associated 4)
- RPS4Y1 (ribosomal protein S4 Y-linked 1)
- TCTA (T cell leukemia translocation altered)
- C11orf71 (chromosome 11 open reading frame 71)
- PAK1 (p21 (RAC1) activated kinase 1)
- PCNA (proliferating cell nuclear antigen)
- TMEM144 (transmembrane protein 144)
- TESPA1 (thymocyte expressed, positive selection associated 1)
